Gene list: Kinome-Wide High-Content Sirna Mek5-Erk5 GSE100403 1
Species: Mus musculus
Database: Enrichr library RNAseq Automatic GEO Signatures Mouse
Study: GSE100403
Set type: genes differentially expressed between conditions of a GEO RNA-seq study

Up-regulated or higher (250):
Sorbs2, Ifit1, Irgm1, Actn1, Traf1, Clec2d, Myh9, Rhou, Vcam1, Tnfaip3, Abtb2, Stat1, Ppp1r12b, Igf2bp1, Mfap3l, Fkbp11, Gpr19, BC029722, Adamts8, Zfp143, Parp14, Xaf1, Cxcl16, Ifi44, Cisd1,
Rigi, Igsf9, Irgm2, Shisa4, Npr3, Sgk1, Tmem176a, Jag1, Oasl1, Icam1, Flnb, Slc25a25, Mras, Slc39a10, Ctps1, Postn, Psmd8, Pmepa1, Cmpk2, Oas1g, Birc3, Relt, Tnnt2, Tm4sf1, Pfkfb3,
Stk39, Adm, Plcxd2, Sh3bp1, Dtd1, Ccl2, Tmem140, Tnfrsf21, Htr5b, Tap1, Has2, Dusp14, Pdgfb, Irf1, Apol9b, Ccdc141, Frmd6, Fgd3, Usp18, H2-Q7, Scn5a, Slc19a1, Nmnat3, Tmcc3, Apol7a,
Irf7, Rtp4, Rbp2, Bst2, Rnf19b, Col4a5, Myl12a, Tpm1, Hacd4, Ahr, Elp6, Nppb, 1700024B05Rik, Ablim1, Cemip, Il15ra, Prickle1, Adam12, Csrnp1, Ppm1k, Frmd4b, Irf9, Thbs1, Sik1, Fstl3,
Ccl5, Csf1, Ankrd33b, Ccn4, Il18rap, Ephb3, Gm8181, Zc3h8, Prss23, Fhod3, Oas1a, Pkp2, Nr1d1, Zbp1, Vegfc, Cxcl10, Mtus1, Stat2, Mx2, Sh3bp4, Mpzl3, Mal, 9130008F23Rik, Enpp2, Tmt1b,
Lama3, Phf11d, Afp, H2-Q6, Enc1, Ifi27, Igtp, Akap12, Chid1, Cdca7, Ccl7, Inhba, Ube2g2, Ifit3, Apobec1, Oasl2, Gbp9, Plscr2, Ptp4a3, Ccn1, Il4ra, Nfkbia, Tgm2, Mcam, Tpd52l1,
Abcg2, Azin2, Cyb5d2, Gbp3, Fez2, Gemin6, Ccrl2, Irf5, Apln, Ets1, Serpine1, Ptpru, Csrp1, Schip1, Atp1b1, Dnajb2, Nfkbie, Dlc1, Plau, Crim1, Trex1, Rsad2, Ifrd2, Ubac1, Ifit2,
Eif6, Alkbh2, Oas3, Trpc1, Nrg1, Cdc6, Ifnb1, Tmem54, Otud1, Ly75, Tceanc, Rgs22, Sertad4, Rasgef1b, Ddx60, Tgtp2, Prpsap1, Oas1b, Lamc2, Il23a, Vcpkmt, Atp8a1, Samsn1, Tmprss11f, Ddah1,
St14, Sestd1, Pacc1, Fyb2, Zcwpw1, Gbp7, Klf10, Ext1, Apol9a, Pcdh1, Cldn9, Tgfb2, Cxcl11, Ca12, Pwwp3b, Rnd1, Txnl4a, Stx11, Pgs1, Trim25, Gbp2b, Tbc1d4, Gbp2, Kcnk1, Ifih1,
Fam3c, Glul, Nuak1, H2-T24, Nes, Ccl20, Gadd45g, Slc46a1, F3, Ccn2, Ppm1j, Myo10, Rhox5, Rab30, Tent5b, Edn1, Myo7a, Lamb3, Aif1l, Sema7a, Gjb3, H2-M3, Arhgef3, Gadd45b, Arhgap29

Down-regulated or lower (250):
4833420G17Rik, Abcc3, Abhd17b, Abtb1, Ace, Aco1, Acsl5, Adamtsl3, Adgre5, Agfg2, Aldh16a1, Aldh3a1, Angptl2, Ankmy2, Ankrd16, Ap4m1, Ap5z1, Aqp5, Areg, Arhgap12, Arhgap18, Arhgap6, Arl13b, Arrdc3, Atf2,
Atp6ap2, B3galnt2, BC025446, Bcas3, Bckdha, Camk1, Casp1, Ccar1, Ccdc157, Cd81, Cdip1, Clta, Cltc, Cmtm3, Cnppd1, Cr1l, Crebrf, Csgalnact1, Cth, Ctnnal1, Ctns, Ctsa, Ctsl, Cul7, Dhx40,
Dmpk, Dnase1l1, Dok2, Dpp7, Dstyk, Dusp4, Dvl2, Dync1li2, Eef1a1, Eif3e, Eml5, Epb41l4a, Ercc1, Exoc2, Eya2, Fcgrt, Fes, Flcn, Fmo1, Galk2, Gba1, Glg1, Glmp, Glyr1, GM10040,
Gm15459, Gm42674, Gm45234, Gm8355, Gm9761, GM9864, Gpnmb, Grn, Gsdmd, Gsta4, H1f3, H1f5, H2ac11, H2ac23, H2ac25, H2bc12, H2bc13, H2bc14, H2bc15, H2bc6, H2bc9, H3c1, H3c10, H3c11, H3c2,
H3c3, H3c6, H3c7, H3c8, H4c6, Hhip, Hhipl1, Hsd3b7, Hspa8, Hyls1, Ift74, Igbp1, Impact, Inpp5e, Itga8, Itgb4, Itgb7, Itpr3, Jak3, Klc4, Klhl24, Lhfpl2, Lipe, Lrrc49, Lztfl1,
Maged1, Map1lc3b, Map2k5, Map3k5, Map3k6, Map4k4, Mat2a, Mat2b, Mettl27, Mfsd1, Mfsd6, Mgat3, Mgst3, Mknk2, Mmp13, Mmp3, Mob1a, Mroh1, Mt2, Mthfr, Mxd4, Mysm1, Nab2, Narf, Ndrg1,
Nek8, Niban2, Noct, Noxa1, Nptx1, Nqo1, Nqo2, Nrbp2, Nsmf, Nucb1, Nyap1, Olfm1, Osbpl2, P2rx7, Padi4, Pdcd4, Pdpr, Phf1, Phf10, Piezo2, Pik3r2, Pla2g7, Plin3, Plxna3, Pnpla6,
Ppp1r26, Cap1, Ptgs1, Ptov1, Qars1, Rab3gap1, Ralgds, Rasa4, Rgl2, Ripk1, Rnf6, Rock1, Rorc, Rpl6, Rps4x, Rsrp1, Rtn4, S100a4, Sec61b, Selp, Septin10, Serpinb6a, Sesn2, Sft2d2, Sgip1,
Spp1, Sh3bgrl, Sh3tc2, Shoc2, Slc14a1, Slc1a4, Slc22a23, Slc25a45, Slc27a1, Slc2a1, Slc38a6, Slc5a3, Slco4a1, Slpi, Sned1, Xdh, Sqstm1, Srrt, Ssh2, Stag2, Stk11ip, Stmn1, Tcam1, Tcim, Tecpr1,
Tenm4, Tex2, Tfdp2, Tmco4, Trib2, Triobp, Tspan11, Ttc8, Tubb4b, Tubb5, Uap1l1, Ubn1, Vim, Vps26c, Vwa5a, Wars1, Wdr13, Wdr19, Wdr81, Wipi2, Zfand2a, Zfand6, Zfp358, Zfp518b, Zscan26
